Set: BRD-K69840642_HDAC6 inhibitor ISOX_EFO27_6.0_h_10.0_um
Species: Homo sapiens
Database: Harmonizome dataset LINCS L1000 CMAP Signatures of Differentially Expressed Genes for Small Molecules
Set type: small molecule perturbation
Association: gene-small molecule associations by differential expression of gene following small molecule perturbation
Measurement: gene expression by L1000 assay

Increased expression (101):
1060P11.3, AAMDC, ABAT, ACOT7, ACTA2, ADA2, ADCY9, ADD3, ALDOC, ARF3, BSG, BTG2, C14orf132, CCND3, CDH1, CDKN1A, CEACAM6, CHGB, CLIC4, COBL, COL10A1, COL3A1, CORO1A, CST6, CTR9,
CXCR4, DAB2, DEPP1, DHRS2, DNAJB4, DNAJC6, EDN3, ENPP1, ENPP2, ENPP4, EPAS1, FAM117A, G6PD, GLRX, GNAS, GNS, H1-2, HGF, IFI6, IFIT1, KCTD12, KCTD5, LGALS3, LONP2, LTA4H,
MAP7, MAPRE2, MGP, MKNK1, MNAT1, MSMO1, MT1E, MT1F, MT1G, MT1H, MT1HL1, MT1X, MT2A, MTUS1, NCF2, NEU1, NINJ2, NLRP2, NPR3, NYNRIN, OPN3, PEG10, PEG3, PLA2G15, PLAAT3,
PRKAR2B, RAB11FIP1, RAD9A, RGS10, RGS2, ROGDI, SCPEP1, SEPTIN6, SFTPB, SFTPC, SKAP2, SLC15A2, SLC1A1, STXBP1, SULT1A1, TANK, TIAM1, TIMP3, TSPAN7, TUBA1A, TXNIP, VGLL1, VWA5A, ZDHHC11, ZNF586,
ZSCAN18

Decreased expression (131):
- ACTN1 (actinin alpha 1)
- ADGRE5 (adhesion G protein-coupled receptor E5)
- ADM (adrenomedullin)
- ADORA2B (adenosine A2b receptor)
- AK4 (adenylate kinase 4)
- AKAP8 (A-kinase anchoring protein 8)
- ALCAM (activated leukocyte cell adhesion molecule)
- ANXA10 (annexin A10)
- ATF5 (activating transcription factor 5)
- AUTS2 (activator of transcription and developmental regulator AUTS2)
- BEX1 (brain expressed X-linked 1)
- BIN1 (bridging integrator 1)
- BMP2 (bone morphogenetic protein 2)
- C1R (complement C1r)
- CA12 (carbonic anhydrase 12)
- CCNA2 (cyclin A2)
- CCND1 (cyclin D1)
- CD58 (CD58 molecule)
- CDC25B (cell division cycle 25B)
- CDH2 (cadherin 2)
- CEBPB (CCAAT enhancer binding protein beta)
- CHRDL1 (chordin like 1)
- CKAP4 (cytoskeleton associated protein 4)
- CLEC2B (C-type lectin domain family 2 member B)
- COL14A1 (collagen type XIV alpha 1 chain)
- CXCL14 (C-X-C motif chemokine ligand 14)
- CYP1B1 (cytochrome P450 family 1 subfamily B member 1)
- DDX21 (DExD-box helicase 21)
- DKK1 (dickkopf Wnt signaling pathway inhibitor 1)
- DUSP4 (dual specificity phosphatase 4)
- ECPAS (Ecm29 proteasome adaptor and scaffold)
- EGFR (epidermal growth factor receptor)
- EMP3 (epithelial membrane protein 3 (MAM blood group))
- ENC1 (ectodermal-neural cortex 1)
- ENO2 (enolase 2)
- ETS2 (ETS proto-oncogene 2, transcription factor)
- F12 (coagulation factor XII)
- FABP4 (fatty acid binding protein 4)
- FOSL1 (FOS like 1, AP-1 transcription factor subunit)
- FOSL2 (FOS like 2, AP-1 transcription factor subunit)
- GABPB1 (GA binding protein transcription factor subunit beta 1)
- GBE1 (1,4-alpha-glucan branching enzyme 1)
- GBP1 (guanylate binding protein 1)
- GBP2 (guanylate binding protein 2)
- GPRC5C (G protein-coupled receptor class C group 5 member C)
- HLA-DQA1 (major histocompatibility complex, class II, DQ alpha 1)
- HLA-DQB1 (major histocompatibility complex, class II, DQ beta 1)
- HNRNPDL (heterogeneous nuclear ribonucleoprotein D like)
- HOXA10 (homeobox A10)
- ID1 (inhibitor of DNA binding 1)
- ID4 (inhibitor of DNA binding 4)
- IGFBP6 (insulin like growth factor binding protein 6)
- ISG20 (interferon stimulated exonuclease gene 20)
- ITGA6 (integrin subunit alpha 6)
- JMJD6 (jumonji domain containing 6, arginine demethylase and lysine hydroxylase)
- KANK1 (KN motif and ankyrin repeat domains 1)
- KCNK1 (potassium two pore domain channel subfamily K member 1)
- KEAP1 (kelch like ECH associated protein 1)
- KHDRBS3 (KH RNA binding domain containing, signal transduction associated 3)
- KLF4 (KLF transcription factor 4)
- KRT14 (keratin 14)
- LAMB1 (laminin subunit beta 1)
- LOX (lysyl oxidase)
- LPL (lipoprotein lipase)
- MAFF (MAF bZIP transcription factor F)
- MB (myoglobin)
- MDK (midkine)
- MET (MET proto-oncogene, receptor tyrosine kinase)
- MGLL (monoglyceride lipase)
- MICALL1 (MICAL like 1)
- MLPH (melanophilin)
- MUC5B (mucin 5B, oligomeric mucus/gel-forming)
- MYC (MYC proto-oncogene, bHLH transcription factor)
- NBN (nibrin)
- NEFL (neurofilament light chain)
- NETO2 (neuropilin and tolloid like 2)
- NIBAN1 (niban apoptosis regulator 1)
- NRIP1 (nuclear receptor interacting protein 1)
- NRN1 (neuritin 1)
- NSMAF (neutral sphingomyelinase activation associated factor)
- NUP62 (nucleoporin 62)
- OBSL1 (obscurin like cytoskeletal adaptor 1)
- PAX8 (paired box 8)
- PFKFB3 (6-phosphofructo-2-kinase/fructose-2,6-biphosphatase 3)
- PFKP (phosphofructokinase, platelet)
- PHLDA1 (pleckstrin homology like domain family A member 1)
- PHLDA2 (pleckstrin homology like domain family A member 2)
- PIK3R1 (phosphoinositide-3-kinase regulatory subunit 1)
- PIN1 (peptidylprolyl cis/trans isomerase, NIMA-interacting 1)
- PLCB1 (phospholipase C beta 1)
- PLK1 (polo like kinase 1)
- PLPP3 (phospholipid phosphatase 3)
- PLTP (phospholipid transfer protein)
- PTX3 (pentraxin 3)
- QKI (QKI, KH domain containing RNA binding)
- RCN1 (reticulocalbin 1)
- RPL10 (ribosomal protein L10)
- RPL37A (ribosomal protein L37a)
- RREB1 (ras responsive element binding protein 1)
- S100A10 (S100 calcium binding protein A10)
- SALL1 (spalt like transcription factor 1)
- SCD5 (stearoyl-CoA desaturase 5)
- SCRN1 (secernin 1)
- SFRP1 (secreted frizzled related protein 1)
- SLC35F2 (solute carrier family 35 member F2)
- SLC39A8 (solute carrier family 39 member 8)
- SLC7A1 (solute carrier family 7 member 1)
- SLC7A11 (solute carrier family 7 member 11)
- SLCO4A1 (solute carrier organic anion transporter family member 4A1)
- SMAD1 (SMAD family member 1)
- SNRPE (small nuclear ribonucleoprotein polypeptide E)
- SOX9 (SRY-box transcription factor 9)
- SPAG4 (sperm associated antigen 4)
- SPRY2 (sprouty RTK signaling antagonist 2)
- STAT6 (signal transducer and activator of transcription 6)
- SUV39H1 (SUV39H1 histone lysine methyltransferase)
- TCIM (transcriptional and immune response regulator)
- TFAP2A (transcription factor AP-2 alpha)
- TFF1 (trefoil factor 1)
- TLCD3A (TLC domain containing 3A)
- TLR4 (toll like receptor 4)
- TNFAIP6 (TNF alpha induced protein 6)
- TNFRSF9 (TNF receptor superfamily member 9)
- TPBG (trophoblast glycoprotein)
- TPM1 (tropomyosin 1)
- TRAF5 (TNF receptor associated factor 5)
- TSC22D1 (TSC22 domain family member 1)
- TSKU (tsukushi, small leucine rich proteoglycan)
- WEE1 (WEE1 G2 checkpoint kinase)
- ZHX2 (zinc fingers and homeoboxes 2)
- ZIC1 (Zic family zinc finger 1)
